Set: CPC018 MCF7 6H-vorinostat-10.0
Species: Homo sapiens
Database: Enrichr library LINCS L1000 Chem Pert
Set type: genes differentially expressed after treatment with a drug or compound
Resource: https://clue.io/

Up-regulated or higher (240):
CMPK1, CLU, SRPK3, ZWILCH, RFPL2, APEH, SOD2, HMOX2, GAB2, PPP6R1, RNASEH2A, IFNA21, FBXO24, CPNE3, C6orf120, ZNF586, APBB2, GNAI3, ABCC3, ATP6V0A2, GZMK, CHMP4A, COPS7B, ZXDC, GADD45A,
MAP3K4, DCTD, ALPG, EI24, RASA1, ALDH7A1, NSG2, GRK6, CCND2, GNAI2, RGS5, AMDHD2, ALG12, DR1, ZXDB, COCH, NEU2, PLP1, CAPN1, APLNR, COPS8, MAMLD1, VWA7, ANK2, MAP2K7,
IKBKE, PACSIN3, CCNA2, MLLT11, DST, DUSP22, AQP4, HMBS, NPTN, ABR, LHCGR, VCAM1, ADSL, PATJ, BEST2, BNIP3, EIF2D, ACOX3, DOCK2, SRC, ZNF862, HSP90AA1, HSPH1, DRD1, DYRK1A,
CCL8, SDHAF3, LAMA3, ISOC1, ESRRA, MIA2, CELSR3, FUT1, CDKN2D, TAF7L, NAXD, ALAS1, PRKCQ, BICC1, CTSS, CYP2A6, NOTCH1, TRANK1, HBS1L, CRH, ELK1, ARL4C, KCNK7, ETV2, APOE,
IKBKB, MELK, PLXNA1, STAMBP, PTK2B, SPINK2, CDS2, PLPBP, PLXND1, CALCRL, CD163, MPIG6B, SLC38A6, DGCR8, AKR1C2, HTR5A, AKR1C3, SLC30A10, APIP, PAGR1, FAS, GTF2H3, SOX11, DDX52, CD3E,
PLXDC1, DNMT3L, PODXL, EPHA3, ENSA, RAB3GAP2, IGHM, ATXN10, AKAP17A, CCNA1, AP2B1, ARHGAP28, FCGR2C, BTN2A2, POU3F2, PLS1, DHRS12, ZNF821, MAPKAPK5, FOSL2, CRISP1, CCDC144A, COPZ2, SLC22A1, EPOR,
ACLY, CACNA1F, KRT31, CDK13, PPIG, SQLE, CPNE6, RFX1, C9orf40, CREG1, SLC29A1, SLC17A7, CALD1, EN2, ZNF91, GNAS, CTBP1, FN1, EDA2R, DICER1, CYBB, DSG2, ADAMTS3, HLA-F-AS1, HMGXB4,
GSTM1, CFH, ATXN2L, CCKBR, DNAH3, CSNK1G2, PROS1, GRN, F10, CAPN9, BAX, HEG1, CLCN7, SPPL2B, ANKMY1, CIB2, CTNNA1, AMHR2, ELP4, CA12, RPL18, TEDC2, JAG2, ARFGEF1, AURKA,
DBH, DMTN, CEP68, PRPF18, CDC20, H2AX, COL1A1, ALDH18A1, APAF1, BIRC2, NFIB, SIKE1, ANGPTL2, PLXNB1, CEP85, FRS2, SMYD3, ACOT9, TCF20, SLC3A2, WDR7, BTF3P11, RELB, CD4, LONP2,
CACNA1D, HOMER3, ANXA9, FSHB, HFE, ZWINT, CHIT1, COL18A1, ERBB3, GBE1, ADCK2, C10orf95, DLEC1, RIPOR1, SSTR3

Down-regulated or lower (154):
AASS, ACO2, ACTN2, ACTR2, ADCY2, ADD3, ADSL, AGK, ALDOC, AP1M2, ARAP2, ARHGAP25, ARHGAP32, ARHGAP33, ARHGEF12, ARHGEF17, ARID4B, ASB4, ASB9, ASGR1, ASMT, ASPN, ATG9A, ATP2A3, ATP2C1,
ATP5MG, ATP6V0C, ATP9A, B3GALT1, B3GNT1, B4GALT7, BAHCC1, BAZ2A, BMP4, CALHM2, CALML3, CAPZA2, CASP1, CASP10, CASP3, CBLB, CCHCR1, CCNB2, CD3G, CD4, CDH3, CDK5RAP3, CGA, CGGBP1, CHD3,
CISD1, CLCNKB, CLEC7A, CLIC3, CRB1, CREB3L1, CROCC, CYFIP2, CYLD, DAXX, DCAF7, DDX43, DICER1, DIMT1, DIPK2B, DMAC2L, DNAH17, DNAI2, DNAJC4, DOCK6, DSP, DTX3, EIF5A, ELK4, ELOVL2,
EML3, ERAP1, EXOSC4, EYA2, FAM171A1, FBLN2, FBXO11, FBXO21, FBXO42, FGFR2, FHL2, FKBP1A, FOXM1, GABRR2, GAPDH, GNG11, GNPAT, GPR161, HBB, HFE, HLA-DMA, HRC, HRH3, HS3ST3A1, HUNK,
IFNA2, JMJD6, JPT2, KBTBD2, KCND3, KCNK5, LINC01565, LOC100170939, LPGAT1, METTL4, MNAT1, MOG, MYO1F, NOC2L, NOSIP, NUSAP1, P2RY13, P3H2, PCM1, PDE4DIP, PFDN6, POLR1HASP, PPM1H, PREPL, PRR15L,
PUM2, RAC2, RFX5, RPAP1, S100A13, SMNDC1, TMCO1, TMPRSS3, TRAPPC6A, TRIO, TUBB6, USP14, VAV3, ZNF232, ZNF783, ZNF839, ZNF84, ZNF93, ZNHIT1, ZNHIT2, ZNHIT6, ZNRF4, ZP2, ZPBP, ZRSR2,
ZSCAN12, ZSCAN16, ZYX, ZZEF1
